Gene set: RALA
Organism: Homo sapiens
Source: Harmonizome dataset CM4AI KOLF21J CRISPRi Gene Perturbation Atlas
Set type: gene perturbation
Association: gene-gene perturbation associations by differential expression of gene A following perturbation of gene B
Measurement: gene expression by RNA-seq
v-ral simian leukemia viral oncogene homolog A (ras related). The product of this gene belongs to the small GTPase superfamily, Ras family of proteins. GTP-binding proteins mediate the transmembrane signaling initiated by the occupancy of certain cell surface receptors. This gene encodes a low molecular mass ras-like GTP-binding protein that shares about 50% similarity with other ras proteins. [provided by RefSeq, Jul 2008] (NCBI Entrez Gene Database, 5898)

Increased expression (303):
ENTPD8, GMFG, PDF, SLC2A9, ASB4, PTGER4, LYVE1, C11orf91, P2RY6, SYCP1, PTX3, TBX22, NKX3-1, TMEM229A, LMOD2, LIPJ, DRD3, BTNL9, IRX4, TMEM132C, ASCL5, ALK, DCST1, COLEC10, LRRC36,
VAX2, LY6G6C, SERPINB8, DEPP1, BRDT, SCN2B, MMP28, GLYAT, SOX18, HES3, DNASE1L2, OR1I1, HOMER2, IGFL2, FBXL8, LIPH, NXPH3, PRELP, SCGB3A1, TXNDC2, PPBP, HORMAD1, PNMA5, MFF, ACVRL1,
S100A9, NPIPA7, C1GALT1C1L, MMP20, SLC39A12, AIRE, SP6, PRR29, LVRN, NMUR2, KIAA1755, C1orf146, C3orf22, UBE2U, SKOR2, OR2AG1, CCL5, UCP3, KCNJ9, THRSP, ARHGAP36, FNDC7, MUSK, SLC23A3, SLC39A5,
PTGFR, SMCO1, CIMIP2A, GBP6, ZNF726, ZAR1, KRT86, BDKRB1, FOXC2, WNT16, SPATA22, MAGIX, UGT2B7, GATA1, SMCP, H2BC1, TTLL13, EXOC1L, C17orf113, MDFIC2, SMIM45, SMIM31, IQCN, DNAAF6, SPEM2,
ODAPH, CPLANE2, CBLIF, TBXT, GDF9, PTH, MPPED1, TBX21, P2RY2, P2RY8, NRN1, KLHL35, GJA5, TMPRSS11A, COL20A1, CD274, LURAP1L, SPOCK2, NPAP1, OR2A5, NKX2-5, C6, SAA1, CLEC17A, PIWIL1,
C6orf118, TPTE, TLR1, ANXA13, GOLGA6L4, CLIP4, MEDAG, CLDN9, FAM167A, PATE1, KMO, TRIM29, RUFY4, TOPAZ1, PRSS54, SMIM22, C17orf107, TIGIT, APOB, PRSS38, NT5C1B, TBC1D26, NPAS4, ROM1, SLITRK6,
SLC7A4, DDX4, MAEL, RGR, IDI2, UBXN10, CHIT1, BAIAP3, PRF1, SERPINA6, BPIFB1, DCT, ODF4, GOLGA6D, ADAM8, TCP11X2, SLC6A17, F2RL2, RNASE10, KCNN4, KISS1, CST7, TNR, DQX1, GSTT2B,
RETNLB, CXCR2, ANKRD61, ZCCHC12, SLC7A9, CPA4, FAM81B, ASCL3, SERPINB3, CHIA, GPRC5D, GPRC5A, IL37, NLRP5, ASCL2, IL26, MEPE, LKAAEAR1, MNX1, EOMES, C22orf31, EVI2A, GOLGA8S, SAGE1, POU4F1,
TGM5, SLC25A34, FGF10, OR14A16, LAMP3, SLC34A1, REEP1, GRAPL, PSMA8, GABRD, ASXL3, GIP, ITGA11, TUBA8, SERPINI2, VEGFA, HLA-DOB, STK38L, TNFSF9, DIPK1B, HIGD1B, RNF185, GRIP1, ANAPC10, DCX,
AMER1, CA1, AMDHD1, UFSP1, FBXW10, SCO2, R3HCC1L, TRAF3IP2, OAZ1, NDUFAF2, FARS2, MACROD1, ERFE, AKAP11, ULBP3, SOX30, EYA4, C5AR2, SPDYE3, TSEN54, ATXN2L, KIFAP3, HMGA1, SBDS, TOMM40L,
TLN2, WDR45B, SLC25A14, SRRM4, ECHDC2, LSM1, SNRPF, LRBA, COXFA4, LIMS1, SDC4, DBF4, RBMX, TPM2, DDX24, CPSF4, SMIM10L2A, PROCR, PLCXD1, PPEF1, INO80D, TMEM255B, ARSK, PHF1, KHK,
PYCR1, KPNA2, DNAJC19, AURKA, NAP1L1, CLPTM1, WBP2, WDR41, LRP10, SMIM3, SLC25A33, ZFP42, RING1, HES2, HSD17B1, MZB1, SUMO4, SV2C, FAM222A, YTHDF2, ACTA1, COG4, SURF6, SOX15, RPLP0,
PPP1CA, CENPH, RPL37

Decreased expression (135):
TICAM1, DCAF1, ALDH1A1, TRIM73, LDHD, CACNG4, FSD1L, ARID5B, SMTNL2, CDC42EP1, CYP2C19, SEMG1, GLYCTK, C10orf67, LRRC43, SP100, SUPT3H, FRS3, AURKC, EXOC3L2, LRRC38, USP50, SPINK14, CNTNAP4, PCDHB9,
IGFL3, FOLR1, HLF, SNAI2, TRIM72, THPO, NELL1, SFTPD, IGFBP3, KY, ERICH6, TRADD, ENTPD2, NT5DC1, P2RY11, VSTM4, MAT1A, ALG1, SERINC4, LMNTD2, USP14, ARMC12, RSPH10B2, GRK7, THTPA,
TMPRSS4, MAFK, SLC3A2, NBPF3, GARRE1, ZNF578, KBTBD6, SUPV3L1, SLC30A9, BORCS5, APTX, YAF2, RGS19, LRRC20, RALA, CCDC191, PRSS35, MIA3, OSGEPL1, TMEM268, POMC, KISS1R, ABCD1, C1orf210, CHCHD5,
SLC2A14, ZNF830, DDX11, COL8A2, ZNF625, STAM, PTPRF, RECQL5, SCART1, ZNF217, GALNT12, MDP1, GPR108, DAPK1, SERPINB6, CERCAM, CACNG5, WDR62, MLLT1, ACADL, LRRTM2, CMTM8, RNF208, ABHD18, PLPPR4,
LHFPL2, MAST2, IKZF4, BCS1L, ITGB8, MAP3K5, ARL5B, SCFD2, VRK2, ARHGAP22, FEZF1, HIRIP3, RAB33A, PRKX, ARMCX2, IFT80, METTL16, TFB2M, AIDA, GDF11, RRM2B, NOXRED1, FAM111B, UBE3B, SEC14L5,
B4GALT2, AREL1, LYPD6, CCDC30, DOK1, TP73, MFAP3, PRCP, PXK, ZNG1B
